Organism: Homo sapiens
Source: Harmonizome dataset LINCS L1000 CMAP Chemical Perturbation Consensus Signatures
Set type: small molecule perturbation
Association: gene-small molecule associations by differential expression of gene following small molecule perturbation
Measurement: gene expression by L1000 assay

Increased expression (268):
ZNF816, NFASC, SIPA1L1, ZNF528, FCHSD2, BRD7, GRM6, ZNF274, IKBKB, FMOD, OR1E1, GRIA2, CYP1A2, OR7E24, APLP2, AVL9, REN, PPP2R3A, INTS9, SNX19, PTK2B, SMARCA2, MSTN, BMI1, KCND3,
RGS20, TAS2R13, HLA-DRB6, ADAMTS6, IFNA10, MAP3K9, MED23, TTC9, TAS2R14, CA1, CTAGE1, MAP3K5, UBE2A, PTHLH, CYLC1, ACAP2, CNOT6, TAAR2, BAMBI, ADAM28, MOXD1, RBM5, AHCYL1, NCOA6, PYHIN1,
DYNC1H1, GSTM4, CRB1, FAT1, TPP1, DHX8, ATXN8OS, MSL2, MET, ZNF432, ATP6V1B2, PHF8, SCD5, LINC00588, PDZK1, PARP1, RAB6A, C2CD3, SEMA4D, IFNA7, ITIH3, TAS2R1, TNS1, PAPPA2, ZNF702P,
ITGA9, SEC24B, TNFRSF10B, MMP27, MPZL1, FN3KRP, AGTR1, RUNX1, CPQ, BAZ1A, ZC3H11A, CASK, RRP8, PROZ, ZNF510, M6PR, GOLGA1, GNAL, TFCP2, NME1, HERC3, MBD1, GABPB1, RHOA, IL20RA,
MARK3, PRPF3, OPA1, IL13RA2, CNTN5, DIAPH3, CLEC4E, JAK1, WFDC1, EGFR, YWHAZ, CCL7, CFI, NT5E, CEP164, API5, DNAJC13, AFF4, ZNF562, PPEF2, RSF1, CELSR1, RAP2B, ABL2, NRIP3,
FGF9, TFF3, SUPT7L, CYP4A11, SLAMF1, EBNA1BP2, ACVR2B-AS1, FGF20, TSHB, GPX5, GLRB, VLDLR, SPDEF, PFDN2, SETX, SHANK2, ZNF835, SLC9A8, PSMD12, ZSCAN32, RPA1, CSN1S1, DDX52, MDC1, ZNF23,
GAN, TRH, ZBTB6, TGS1, RTCA, FZD10, NEK1, HTATSF1, HNRNPH1, IL13, PAM, PLAT, CHD8, CSNK2B, NAA35, CALCOCO2, DLG1, PLCXD1, DDB1, HDAC4, ANP32E, IFNA16, PRKDC, AIPL1, CUL4A,
HS2ST1, KCTD9, FAM66D, CEP170, ARSJ, MARCHF1, HCN4, BNIP3L, RPL13P5, ZNF506, INPP1, TLR2, EMID1, CSN2, MTFR1, NGDN, OR2B2, POM121L2, GSTK1, DNMT1, NAV2, AQP1, ZNF492, MC5R, NEDD4L,
HLA-DOB, LRP12, SEC14L1, DDX5, GPM6A, UBQLN2, HERC2, IPO7, IKZF2, TRAPPC6A, AZF1, ARHGEF5, TMEM51, TOPBP1, HNRNPU, MMP12, ATP10D, FRK, CAPZA1, SMARCA4, PHLDA1, NDNF, PRPSAP1, GLE1, RTF2,
SLC5A4, FAM204A, RALYL, MYOF, CYFIP1, AP1G1, ZNF337, FLRT1, TXNRD1, IER5, APP, MTDH, RALGPS2, NOTCH2, RELN, CTLA4, UVRAG, SCGB1D1, PLAGL1, PPARD, CDK2, TCTN1, MEFV, TCEAL4, PTGS2,
GTF2E2, SHMT2, ANKRD11, SPTLC1, ITIH4, TSN, IL3, KNL1, FCER1A, CNOT1, NPC1L1, CRTC3, NMBR, SLCO1B3, TYMS, YOD1, IFNA4, TMEM143

Decreased expression (343):
PDHX, CHPF, PTCRA, AASS, MXD4, BPHL, INTS3, GRAP, SREBF1, TAOK2, RAB40C, FNDC4, ITPK1, PLA2G6, CHST7, NMRK2, HOOK2, TXN2, GNMT, TRHDE, PCDHB11, KPTN, LIPE, DBT, PECR,
CSDC2, OPLAH, SNN, P2RX2, PCDHB6, NTAN1, HIRIP3, REM1, PTPRS, GCAT, DNASE2, NPAS1, CYB561, ABHD8, PYY2, IL17RC, FBXL18, ZNF668, SCNN1D, ZBTB25, SESN1, MXRA8, NPTXR, BZW2, WHRN,
HOXA6, DDIT3, DBNDD1, ISOC2, RCC1, MRPS18A, SCO2, METTL22, DRG2, DBP, KDELR3, SOX21, PKMYT1, FOXL1, TRIOBP, SH3TC1, CASZ1, ZBTB7C, DGKQ, LIMK2, PCDHB13, AAMP, TULP1, AGPAT3, PRR7,
GPR135, POLR2F, MYH7B, RPS29, OPRL1, RABGAP1L, ANKRD2, NT5DC2, POU5F1B, CA5BP1, MBL1P, ZBTB7B, SLC25A13, CHN2, RPL39, MAP3K13, SLC35A3, ADSL, PPCDC, LIN7A, FADS3, N4BP3, GPATCH3, BCL2L11, HR,
PRRX2, H1-3, AURKAIP1, UBE2M, RFX2, CTAG2, SERTAD3, MGAT1, APOBEC3B, ADAMTS13, MRPL2, FST, MARK2, LILRA3, NRL, LMF2, OSTF1, SLC35E3, BTBD1, MIS18A, COG7, SNHG14, NAP1L3, FFAR3, NCAPH2,
LZTR1, TRNAU1AP, NKX2-8, CLDN15, SLC8B1, MTARC1, KCNAB3, ANGPT4, STMN3, FZR1, POU5F1P3, ATXN7L3B, AP3S1, BMP8A, VEGFB, AMBRA1, MMP11, RAB35, OCRL, ZWILCH, CD1B, LMO1, ERF, IFITM3, SLC39A1,
CELA3B, CD8A, PLD2, AP5S1, CNPY3, WNT10B, IVD, PAN2, GCHFR, ISG15, MAP3K10, LARGE1, FSD1, VNN2, BOK, POLR2D, PTPRCAP, GDF2, PPP1R14B, ERGIC2, CRYBB1, HOXC8, TERT, PRRG4, SGCB,
IL21R, CLCN1, GET3, CFAP410, ABCD1, SYT5, ONECUT1, MTG1, SAMD4B, CCDC134, BACE2, PLPPR2, DOLPP1, POLD1, SDHAF1, PRRG2, C22orf31, PRMT7, ACTMAP, MTA2, JMJD4, PITX3, EFCAB11, ORC3, PCBP3,
EPB41L4B, NRSN2, LILRA2, CTRL, SLC29A3, TMEM184B, AP4M1, SH2D1A, MOSPD3, PSME1, PDS5B, AIRE, POU3F1, ST8SIA2, ADGRE1, PNKP, CAMKMT, FBXL8, SLC66A1, PCDHA5, ZNF669, RFC2, CTNNBIP1, SRPK3, CTRC,
EPHA1, LIAS, KCTD5, CCL25, PPP2R2D, PPFIA2, CARHSP1, BEX3, STK11, MGAT4A, UPK2, ASIP, GRAP2, MCAT, ACOT8, DHRS12, KREMEN2, TRPM4, TMEM131L, IBSP, CBX6, SH3BP1, CRYAA, MMP17, IBA57,
SECTM1, FOXH1, KCMF1, PRKCG, MYOZ1, NEUROD6, FLRT2, NR1H2, NDUFS2, CLPS, GRIK5, NOL12, ZNRD2, CDKN1C, PRKAR2B, HUS1, KRTAP5-9, NINJ1, CHKB, LYPD3, CTRB2, COX7A2L, SLC15A3, WNT8B, FZD9,
C11orf68, ENSA, NABP2, GPRC5C, VAMP5, HMGN5, PACS1, CAMK4, MAGEA10, ALG12, AMDHD2, TMEM184C, GET1, RENBP, CYP46A1, PARN, RPS9, IRF2BP1, GALK1, PCDHB3, MYBPC3, SLC37A4, PSMB10, FPGS, KIF20A,
NOS1, CYP20A1, CENPBD2P, CEP70, PPY, PML, SSUH2, GFRA2, FARS2, SGF29, CORO1A, ADGRE5, ADAM15, LRRC3, CYTH4, PSKH1, PRDX2, CELA2A, LMX1B, KIAA0513, SLC13A2, CTSV, DEDD, PIPOX, FABP5,
HS1BP3, GTF3C4, CHRNB1, ROGDI, DUSP22, TBCC, INTS11, DNAH3, ANTKMT, RARA, STAG3, LZTS3, NEUROD2, ADCY6, LILRB1, MAST2, PPP1R37, DNAL4

Gene list: BRD-K48592348
